pemetrexed homo sapiens gpl6244 gse31986 chdir
Homo sapiens, Enrichr library Drug Perturbations from GEO 2014

Study: GSE31986
Set type: genes differentially expressed after treatment with a drug or compound
Resource: http://www.ncbi.nlm.nih.gov/geo/

Up-regulated or higher (10):
- SNORA38B (small nucleolar RNA, H/ACA box 38B)
- RNU4ATAC (RNA, U4atac small nuclear)
- SNORD45B (small nucleolar RNA, C/D box 45B)
- GAS5 (growth arrest specific 5)
- LIMD1-AS1 (LIMD1 antisense RNA 1)
- SCARNA10 (small Cajal body-specific RNA 10)
- RNU5A-1 (RNA, U5A small nuclear 1)
- LOC727924
- SNHG3 (small nucleolar RNA host gene 3)
- SNORD113-4 (small nucleolar RNA, C/D box 113-4)

Down-regulated or lower (2):
CLCA2, SPP1
